S0-EE-YAXR_10uM
Homo sapiens, Harmonizome dataset NIBR DRUG-seq U2OS MoA Box Gene Expression Profiles

Dose=10uM, 6-Nonylpyridine-2,4-diol, GPR84 agonist;Potent GPR84 Agonists targeting GPR84 (Novartis, 127045422)

Link: https://pubchem.ncbi.nlm.nih.gov/compound/127045422
Set type: drug perturbation
Association: gene-drug perturbation associations by differential expression of gene following drug perturbation
Measurement: gene expression by RNA-seq

Increased expression (78):
- BUD31 (BUD31 spliceosome associated protein)
- UBC (ubiquitin C)
- RPL37A (ribosomal protein L37a)
- RPS5 (ribosomal protein S5)
- ROMO1 (reactive oxygen species modulator 1)
- DDTL (D-dopachrome tautomerase like)
- NDUFA11 (NADH:ubiquinone oxidoreductase subunit A11)
- NDUFB10 (NADH:ubiquinone oxidoreductase subunit B10)
- RPL18A (ribosomal protein L18a)
- FAU (FAU ubiquitin like and ribosomal protein S30 fusion)
- ATOX1 (antioxidant 1 copper chaperone)
- COX8A (cytochrome c oxidase subunit 8A)
- RPS15 (ribosomal protein S15)
- RPS29 (ribosomal protein S29)
- MLF2 (myeloid leukemia factor 2)
- S100A6 (S100 calcium binding protein A6)
- BLVRB (biliverdin reductase B)
- S100A2 (S100 calcium binding protein A2)
- COX6B1 (cytochrome c oxidase subunit 6B1)
- RPS27 (ribosomal protein S27)
- SNRPB (small nuclear ribonucleoprotein polypeptides B and B1)
- NME1 (NME/NM23 nucleoside diphosphate kinase 1)
- PSMB3 (proteasome 20S subunit beta 3)
- RPLP2 (ribosomal protein lateral stalk subunit P2)
- MYL12B (myosin light chain 12B)
- EIF5AL1 (eukaryotic translation initiation factor 5A like 1)
- CDC20 (cell division cycle 20)
- RPS7 (ribosomal protein S7)
- MFGE8 (milk fat globule EGF and factor V/VIII domain containing)
- ATP5MF (ATP synthase membrane subunit f)
- UQCRFS1 (ubiquinol-cytochrome c reductase, Rieske iron-sulfur polypeptide 1)
- TMEM9 (transmembrane protein 9)
- GSTP1 (glutathione S-transferase pi 1)
- TNNT1 (troponin T1, slow skeletal type)
- PSMB6 (proteasome 20S subunit beta 6)
- MT1E (metallothionein 1E)
- APEH (acylaminoacyl-peptide hydrolase)
- HMGA1 (high mobility group AT-hook 1)
- SSR4 (signal sequence receptor subunit 4)
- PPDPF (pancreatic progenitor cell differentiation and proliferation factor)
- IFITM3 (interferon induced transmembrane protein 3)
- SNU13 (small nuclear ribonucleoprotein 13)
- PYCR1 (pyrroline-5-carboxylate reductase 1)
- SNRPD2 (small nuclear ribonucleoprotein D2 polypeptide)
- POLR2F (RNA polymerase II, I and III subunit F)
- RPL35A (ribosomal protein L35a)
- UBA52 (ubiquitin A-52 residue ribosomal protein fusion product 1)
- MICALL1 (MICAL like 1)
- NDUFA3 (NADH:ubiquinone oxidoreductase subunit A3)
- DISP3 (dispatched RND transporter family member 3)
- KCTD15 (potassium channel tetramerization domain containing 15)
- MFSD2B (MFSD2 lysolipid transporter B, sphingolipid)
- PRDX2 (peroxiredoxin 2)
- FDFT1 (farnesyl-diphosphate farnesyltransferase 1)
- RPL28 (ribosomal protein L28)
- CIB1 (calcium and integrin binding 1)
- ALPL (alkaline phosphatase, biomineralization associated)
- MAP7D1 (MAP7 domain containing 1)
- NDUFA9 (NADH:ubiquinone oxidoreductase subunit A9)
- LAMTOR1 (late endosomal/lysosomal adaptor, MAPK and MTOR activator 1)
- WDR46 (WD repeat domain 46)
- TMEM258 (transmembrane protein 258)
- FBXW5 (F-box and WD repeat domain containing 5)
- EIF3G (eukaryotic translation initiation factor 3 subunit G)
- BAG6 (BAG cochaperone 6)
- DKK2 (dickkopf Wnt signaling pathway inhibitor 2)
- IMPDH2 (inosine monophosphate dehydrogenase 2)
- PRAF2 (PRA1 domain family member 2)
- POLR2L (RNA polymerase II, I and III subunit L)
- TMBIM6 (transmembrane BAX inhibitor motif containing 6)
- RPLP0 (ribosomal protein lateral stalk subunit P0)
- SHISA5 (shisa family member 5)
- SIGMAR1 (sigma receptor chaperone 1)
- AURKAIP1 (aurora kinase A interacting protein 1)
- ZNRD2 (zinc ribbon domain containing 2)
- RPL31 (ribosomal protein L31)
- NDUFA13 (NADH:ubiquinone oxidoreductase subunit A13)
- MTLN (mitoregulin)

Decreased expression (31):
- PKM (pyruvate kinase M1/2)
- TARDBP (TAR DNA binding protein)
- RHOB (ras homolog family member B)
- ZNF185 (zinc finger protein 185 with LIM domain)
- TLK2 (tousled like kinase 2)
- PGK1 (phosphoglycerate kinase 1)
- RPL4 (ribosomal protein L4)
- RPL3 (ribosomal protein L3)
- MCM3 (minichromosome maintenance complex component 3)
- NFKBIA (NFKB inhibitor alpha)
- POLR1A (RNA polymerase I subunit A)
- USP11 (ubiquitin specific peptidase 11)
- HNRNPD (heterogeneous nuclear ribonucleoprotein D)
- EIF3B (eukaryotic translation initiation factor 3 subunit B)
- GGA3 (golgi associated, gamma adaptin ear containing, ARF binding protein 3)
- HSPA1A (heat shock protein family A (Hsp70) member 1A)
- TAF7 (TATA-box binding protein associated factor 7)
- DHRS2 (dehydrogenase/reductase 2)
- ASRGL1 (asparaginase and isoaspartyl peptidase 1)
- LAMTOR5 (late endosomal/lysosomal adaptor, MAPK and MTOR activator 5)
- YWHAQ (tyrosine 3-monooxygenase/tryptophan 5-monooxygenase activation protein theta)
- PPP2R2A (protein phosphatase 2 regulatory subunit Balpha)
- FTH1 (ferritin heavy chain 1)
- HNRNPM (heterogeneous nuclear ribonucleoprotein M)
- SRSF9 (serine and arginine rich splicing factor 9)
- ATP6AP1 (ATPase H+ transporting accessory protein 1)
- PIM3 (Pim-3 proto-oncogene, serine/threonine kinase)
- ARF6 (ARF GTPase 6)
- DCXR (dicarbonyl and L-xylulose reductase)
- HNRNPAB (heterogeneous nuclear ribonucleoprotein A/B)
- RPL10L (ribosomal protein L10 like)
